LJP006 MCF7 24H-mitoxantrone-0.12
Homo sapiens, Enrichr library LINCS L1000 Chem Pert

Set type: genes differentially expressed after treatment with a drug or compound
Resource: https://clue.io/

Up-regulated or higher (71):
ABCG1 AMIGO2 AREG BIK BTG1 BTG2 CAMK2N1 CCNG2 CDKN1A COL11A1 COL4A5 COMT CST3 CXCL10 DDB2 DUSP1 ERBB2 FDXR FEZ1 FOSL1 GADD45A GPX1 GSTM3 IER5 IL32
INSIG2 ITGBL1 KCNMA1 KDM5B KRT7 KYNU LAMB3 LAMC2 LIMCH1 LY75 MTCL1 MYO6 NACC2 OPTN PCCA PIK3IP1 PSCA PVALB QSOX1 RAB9A RFX5 RPS27L S100A7 SERTAD2 SESN1
SIK1 SLC12A2 SPATA20 STC1 STK38L SYNGR3 TBC1D9B TCIM TFAP2B TKTL1 TMC5 TMEM45A TNFRSF10B TNFRSF21 TOX3 TP53TG1 TRIM16 TRIM22 TXNIP YPEL5 ZMAT3

Down-regulated or lower (149):
AURKA, EXO1, POLE2, HMGB2, NASP, PTTG1, MCM5, IGFBP5, TIMELESS, SPAG5, MELK, KIF23, TRMT5, KIF20A, TACC3, OIP5, GTSE1, PARP2, CENPA, RNASEH2A, MKI67, KIF4A, KIF15, SUV39H1, PTMA,
PIMREG, GREB1, CCNA2, FANCI, CHEK2, SDC2, CDCA8, RAD51AP1, NUSAP1, PBK, ASF1B, ASPM, CDK1, DTL, CEP55, TOP2A, CHEK1, TMEM97, IMPA2, RBBP8, TMSB15A, RFC3, MIS18A, MTUS1, KIF14,
MCM7, ATAD2, SMC4, MCM4, ZWINT, CDC20, ACSL1, CCNB2, AK4, ANP32E, PRC1, TIPIN, MCM3, BLM, FBXO5, NCAPG, RFC4, NIBAN1, KIF18B, DOCK4, CENPN, CXCL14, ZDHHC6, NDC80, FEN1,
HAT1, SPC25, SHCBP1, PRIM1, LBR, TPX2, RAD51, DLK1, KIFC1, NEK2, BUB1, MYBL2, MTHFD1, NFIB, ABLIM1, EFEMP1, NCAPG2, DONSON, TRIP13, TTK, DBF4, CDKN3, FOXM1, CDC25A, LMNB1,
BARD1, CENPF, TK1, STMN1, TUBB, GINS2, GINS1, DLGAP5, NEIL3, FANCG, ALDH1A2, ACAT2, CDCA3, FABP5, MCM6, SLC39A8, CCNE2, CDC6, PHGDH, TMPO, DSCC1, MSH2, DLC1, ZWILCH, CHODL,
CENPM, EBP, UBE2C, HJURP, LMO4, BIRC5, MAD2L1, PSIP1, MCM2, CDT1, ESPL1, DHFR, HMMR, CENPU, RACGAP1, NCAPH, PLK1, RRM2, RRM1, CDKN2C, DEPDC1, MCM10, HMGB1, AURKB
